LJP005 MCF10A 3H-radicicol-0.37
Homo sapiens, Enrichr library LINCS L1000 Chem Pert

Set type: genes differentially expressed after treatment with a drug or compound
Resource: https://clue.io/

Up-regulated or higher (40):
NQO1, HSPA4L, SPP1, HSPB1, HSP90AB1, MLLT11, HMOX1, HEXIM1, HSPA2, DNAJB4, PTGS1, CPS1, CACYBP, TBXA2R, DNAJB1, CHORDC1, MMP3, BAG3, HSPA8, PROS1, DNAJA1, SATB1, SELENOW, SERPINH1, GPRC5A,
HTATIP2, SPR, ID2, P4HA2, BID, ID3, HSPA1A, HSPD1, APOBEC3B, CXCL8, HSPA6, DNAJB2, TMEM97, AHSA1, HSPH1

Down-regulated or lower (80):
ACTG2, ADAMTS1, ADRB2, AMIGO2, APOC1, APOLD1, AREG, ATXN1, CEBPD, CHN2, CHRDL1, CRYBG1, CSTA, DDIT4, DES, DUSP4, DUSP5, DUSP6, EGR1, EPHA3, EREG, F3, FKBP5, GADD45A, GNLY,
GPR171, GZMB, HBB, HMGA2, IER3, IGF1, IGF2BP3, IKZF1, IL1R1, ITGB1BP1, JADE2, LGALS1, LOC728855, LTF, MAFF, MCL1, MGLL, MGP, MYBL1, MYC, MYH11, MYLK, NAV3, NFE2L3, NFIL3,
NFKBIA, OSBPL10, PDLIM3, PHLDA1, PLAT, PLN, PTGDS, RGS5, S100A12, S100A8, SERPINE1, SINHCAF, SLC20A1, SLCO4A1, SORL1, TAGLN, TBX2, TGFBR2, TGFBR3, THBS1, TIPARP, TLE1, TNC, TSC22D3, TXNIP,
VEGFA, WWTR1, ZFP36L1, ZFP36L2, ZNF652
